Gene list: CPC006 AGS 6H-BRD-K41859756-10.0
Species: Homo sapiens
Database: Enrichr library LINCS L1000 Chem Pert
Set type: genes differentially expressed after treatment with a drug or compound
Resource: https://clue.io/

Up-regulated or higher (102):
ATP8B2, ZMYM6, RPA2, KCNMA1, ZNF329, JUN, ECE2, ADH5, MOG, TCF3, EZH1, PDE4DIP, INTS9, EBP, DNMT3L, NPAS1, KDM4A, CTSL, ST18, RNF34, CRTAP, CTBP2, TBC1D1, CASP1, DICER1,
AP2S1, ERLIN1, NR4A2, FRS3, KCNK5, TJAP1, ZNF83, ITGA2, ATP11B, C5, INVS, ENSA, CYB5R2, CDHR1, PTMA, ABR, DIO3, NREP, THAP11, ITSN2, BUB1, C2CD5, PRKAG2, TCP10L3, ZNF586,
HBS1L, POLE2, MCOLN1, TRAPPC3, WASHC4, ACP1, RRP8, BMAL1, ALG12, IGF1R, KLHL26, CYP1A2, BRCA2, MELK, SMG7-AS1, OGT, KNG1, TMEM39B, NAV2, NPR1, SYNRG, PKLR, PHGDH, ASRGL1, HNRNPH2,
ACTN2, STIMATE, HSP90B1, LEPROTL1, GADD45A, CREBL2, DECR2, BSPRY, UBE3B, ZNF821, FBXO11, G6PC2, RITA1, ZNF706, CYP2W1, HSPH1, TPM1, ABHD4, POLR2I, GCFC2, BIRC5, COQ8A, AURKA, C2CD2L, DNMT3A,
LGALS8, GNAS

Down-regulated or lower (77):
- ICAM3 (intercellular adhesion molecule 3)
- APMAP (adipocyte plasma membrane associated protein)
- CACNB2 (calcium voltage-gated channel auxiliary subunit beta 2)
- ADCY2 (adenylate cyclase 2)
- P4HTM (prolyl 4-hydroxylase, transmembrane)
- CACNA1I (calcium voltage-gated channel subunit alpha1 I)
- WASHC3 (WASH complex subunit 3)
- CPNE6 (copine 6)
- UBE3C (ubiquitin protein ligase E3C)
- MMP1 (matrix metallopeptidase 1)
- FOXO1 (forkhead box O1)
- GLP2R (glucagon like peptide 2 receptor)
- HLA-DRA (major histocompatibility complex, class II, DR alpha)
- PRR5 (proline rich 5)
- ELP5 (elongator acetyltransferase complex subunit 5)
- CTRL (chymotrypsin like)
- CCL18 (C-C motif chemokine ligand 18)
- CAPNS1 (calpain small subunit 1)
- CTNNA1 (catenin alpha 1)
- ANXA7 (annexin A7)
- ADAM28 (ADAM metallopeptidase domain 28)
- FAM13A (family with sequence similarity 13 member A)
- DENND3 (DENN domain containing 3)
- DTNA (dystrobrevin alpha)
- APEH (acylaminoacyl-peptide hydrolase)
- AUH (AU RNA binding methylglutaconyl-CoA hydratase)
- GTF2E2 (general transcription factor IIE subunit 2)
- EIF4ENIF1 (eukaryotic translation initiation factor 4E nuclear import factor 1)
- ATP2B1 (ATPase plasma membrane Ca2+ transporting 1)
- EHMT1 (euchromatic histone lysine methyltransferase 1)
- HAND2 (heart and neural crest derivatives expressed 2)
- AMDHD2 (amidohydrolase domain containing 2)
- PRPF18 (pre-mRNA processing factor 18)
- POP4 (POP4 ribonuclease P/MRP subunit)
- HAVCR1 (hepatitis A virus cellular receptor 1)
- ASMT (acetylserotonin O-methyltransferase)
- TMEM97 (transmembrane protein 97)
- CDH17 (cadherin 17)
- TCERG1 (transcription elongation regulator 1)
- AHNAK (AHNAK nucleoprotein)
- UTP25 (UTP25 small subunit processome component)
- BRD4 (bromodomain containing 4)
- CNMD (chondromodulin)
- ICMT (isoprenylcysteine carboxyl methyltransferase)
- BHLHE40 (basic helix-loop-helix family member e40)
- NALF2 (NALCN channel auxiliary factor 2)
- ABCA4 (ATP binding cassette subfamily A member 4)
- ATP6V1D (ATPase H+ transporting V1 subunit D)
- TMEM230 (transmembrane protein 230)
- ADM (adrenomedullin)
- BAHCC1 (BAH domain and coiled-coil containing 1)
- FGA (fibrinogen alpha chain)
- AOAH (acyloxyacyl hydrolase)
- ARID5B (AT-rich interaction domain 5B)
- AICDA (activation induced cytidine deaminase)
- NPRL2 (NPR2 like, GATOR1 complex subunit)
- CDK6 (cyclin dependent kinase 6)
- SNHG20 (small nucleolar RNA host gene 20)
- RAB11FIP2 (RAB11 family interacting protein 2)
- TRIB1 (tribbles pseudokinase 1)
- CCDC81 (coiled-coil domain containing 81)
- ARID4A (AT-rich interaction domain 4A)
- CIAO3 (cytosolic iron-sulfur assembly component 3)
- MAP3K4 (mitogen-activated protein kinase kinase kinase 4)
- C6orf62 (chromosome 6 open reading frame 62)
- FGF5 (fibroblast growth factor 5)
- NPC1 (NPC intracellular cholesterol transporter 1)
- QTMAN (queuosine-tRNA mannosyltransferase)
- BCLAF1 (BCL2 associated transcription factor 1)
- ITCH (itchy E3 ubiquitin protein ligase)
- COPZ2 (coat protein complex I subunit zeta 2)
- H3-3B (H3.3 histone B)
- GGTLC2 (gamma-glutamyltransferase light chain 2)
- SERPINA6 (serpin family A member 6)
- DAG1 (dystroglycan 1)
- ALX3 (ALX homeobox 3)
- CCL8 (C-C motif chemokine ligand 8)
